Minocycline Counter Pro-Inflammatory Degeneration GSE71025 2
Mus musculus, Enrichr library RNAseq Automatic GEO Signatures Mouse

Study: GSE71025
Set type: genes differentially expressed between conditions of a GEO RNA-seq study

Up-regulated or higher (249):
1110032F04Rik, AC139131.1, Ace, Acta2, Adh1, Ahnak, Ahnak2, AI661453, Aldh2, Aldh3a1, Aldh3b2, Amd-ps3, Antxr1, Anxa2, Anxa5, Anxa8, Apoe, App, Aqp3, Aqp5, Asprv1, Atp1a2, Atp1b3, Axl, B2m,
B3glct, BC100530, Bcam, Best2, Bmp2, C1qtnf5, C1qtnf6, C1s1, Calml3, Capg, Cavin1, Cavin3, Cbr2, Ccdc80, Cd151, Cd63, Cd82, Cdh1, Ces1d, Cfap43, Cgnl1, Cldn4, Clmp, Cnn1, Cnn3,
Col17a1, Cpq, Cryab, Csrp1, Ctsl, Cyp4a12b, Dct, Degs1, Dhrs1, Dsc2, Dsc3, Dsg1a, Dsg3, Dsp, Edn3, Ednrb, Elf3, Emp1, Emp3, Nbl1, Ephx1, F2r, F5, Fabp3, Fat2,
Fbln1, Fgfbp1, Fgl2, Fkbp9, Fmod, Folr1, Fzd1, Galm, Gem, Gja1, Gjb2, Gm10232, Gm10288, Gm12844, Gm13453, Gm14633, Gm15459, Gm28539, Gm4202, Gm4736, Gm6368, Gm6741, Gm7336, Gm8226, Gpc4,
Gpnmb, Gpr165, Gpx3, Gsn, Gsta4, Gsto1, Gvin2, Gyg1, Herpud1, Hpse, Hsd17b11, Hspb1, Hspb8, Ifi27, Ifit1bl1, Ifit3, Ifitm1, Igfbp3, Igfbp5, Igfbp6, Igfbp7, Islr, Itpripl2, Jph2, Kank2,
Krt12, Krt13, Krt15, Krt5, Krt6a, Krt6b, Lamb1, Laptm4a, Ldlr, Lgals1, Lgals9, Lgi2, Lipa, Lmna, Ltbp2, Lum, Lypd2, Lypd3, Mal, Mal2, Mall, Mapkapk3, Matn3, Mdk, Mfap4,
Mgll, Mgst1, Mpzl2, Mt1, Mt2, Muc21, Muc4, Myadm, Myh11, Myh4, Myl9, Niban1, Niban2, Nkd2, Nt5dc2, Olfml2a, Pakap, Pamr1, Pdpn, Penk, Perp, Pkp1, Pkp3, Plet1, Pmel,
Ppl, Prb1c, Psca, Ptgfrn, Ptn, Pmp22, Tns1, Rab25, Rbl1, Rcn1, Rcn3, Reln, Rnaset2b, Robo1, S100a14, S100a6, Sack1a, Sdc1, Sdcbp, Selenop, Serpina3n, Serpinb5, Serpine1, Serping1, Sfn,
Sfrp1, Spp1, Shb, Slc45a2, Slc4a4, Slurp1, Smco4, Smim1, Spock1, Spon1, Spsb1, Sspn, Stac, Steap3, Steap4, Sytl2, Tacr3, Tacstd2, Tgfbi, Tgfbr3, Timp2, Timp3, Tinagl1, Tmem132c, Tmem176a,
Tmem176b, Tmprss11a, Tmprss4, Tnfrsf1a, Tpm2, Trim29, Trp63, Tst, Ttc22, Tuba1c, Tubb2b, Tyr, Tyrp1, Uba52rt, Ucp2, Upk1b, Upk3bl, Utrn, Vat1, Vat1l, Vim, Wif1, Zic1, Zxda

Down-regulated or lower (250):
Gm6342, Slco5a1, Chtf18, Dkk1, Zfp968, Cyp4x1, Col7a1, Malt1, Gm1980, Hfm1, Uchl4, Oprk1, AC168977.1, Caps2, Ptpn20, Gm43960, Pimreg, Ces2b, Sspo, Angptl7, Ralgapa2, Pkib, Ca15, Mfsd2b, GM10038,
Dlx1, Gm18716, Gm9903, Gm8956, Gm11346, Gm28661, Mcmdc2, Gm11960, Slc6a20b, Cd200r2, Ppp1r3g, Gm9285, Crb1-ps, Chka, Ccdc77, Tomt, Gm14429, Gm10780, Gm14735, Ccdc163, Gm44715, Gpr35, Ppp4r1l-ps, Gm44984, Ct55,
Slc6a18, GM21750, Col11a2, Ccdc30, Purg, Enam, Spag5, Ankrd23, Serpina10, Rpia, Cks1brt, Ubxn11, Ankrd27, Dclre1c, Zfp101, Gm8221, Cfap74, Kdg4-ps2, Dvl2, Dnai4, Ccn6, Zdhhc20, Gm44578, Cd207, Gckr,
Crxos, Uvssa, Rps2-ps11, Abhd18, Strc, Spink10, Gm6480, Cntd1, Gm5316, D930048N14Rik, Hkdc1, Ccnl1, Cc2d2a, Ocrl, Gm7902, Fbxo48, Stap1, Gm16581, Igflr1, Arhgef33, RP23-202K1.1, Lat2, Cmah, Dnhd1, Gm37515,
Nlrp6, Hapln3, Gm17131, Gm29609, Gm5466, Zmat1, Gm20589, Gm43540, Gm8234, Zmynd10, Arsg, Cndp1, Rfx4, Adam12, Adam1b, Atxn7l2, Gm2011, 3000002C10Rik, Apol7b, Vmn2r29, Gm21742, Catspere2, 2310022A10Rik, 4930447C04Rik, D130007C19Rik,
Msh5, Fabp4, Tmem145, 5730480H06Rik, C4bp, Gm5297, Acadvl, Baiap2l2, Cpa6, Abhd14b, Cyp4f13, Rpusd1, Igfn1, Myh7b, Gm37102, Cd209c, 9930111J21Rik2, Xkrx, Nphp3, Gm18186, Coro7, Map2k7, Gm9974, Col4a1, Pax8,
Zfp582, Rpl27rt, Gfy, Col5a3, Ticam2, Samd13, Extl1, Clec12a, Masp2, Cym, Ypel1, Ovgp1, Plp2rt, Cdk6, Slamf6, Stk31, Ccdc38, Ptpn18, Gm20431, Grk4, H3f5, Tex9, Zfp957, Miip, Rasgef1a,
Vcp-rs, Col6a6, Tmem26, Gm28693, Telo2, Lpin3, Zim1, BC022960, Tgm4, Gm12879, Dna2, Hemgn, Tmlhe, Esr2, Col20a1, Anks4b, F830016B08Rik, Acer1, Phxr4, Foxf1, Rbm25, Gm29666, Ccdc169, Potefam3a, Capn11,
Caprin2, Fabp3-ps1, Prss56, Wrn, Gm42785, Gm14122, Azi2, GM17615, Gm9670, Amy1, Erdr1x, Slc10a5, Zfp383, E2f8, Cfap46, Gm28906, Faxdc2, Meak7, Mrgprc2-ps, GM21962, Mmp12, AC132444.6, Pcsk4, Traf5, Gm37486,
Ccdc63, L3mbtl1, Apol7c, Gm11839, F11, Cd160, Slc26a8, Sfrp5, Saa4, Gm6498, Gm9522, Glp2r, Col4a4, Atp6-ps, Hells, Gm8146, Gm42718, Tpo, Gm44248, A630076J17Rik, Mef2b, Or2y7, Gm42420, Gm10563, Carmil1
